Organism: Mus musculus
Source: KnockTF
Method: differential expression after knockdown or knockout of a transcription factor or cofactor; direction is not given

Most changed genes, in the source's order (200):
Baalc, Sec14l3, Kap, Il10, Serpina6, Sln, Myh8, Ubd, Lancl2, Ugt3a1, Slc13a3, Miox, Rab39a, Dppa3, Acox2, Cyp4a14, Hmgcs2, Ugt3a2, Slc22a7, Myl1, Nphs2, Hacl1, Ckm, Myh4, Clec2h,
Crygf, Tnnc2, Pah, Csrp3, Rgs1, Sprr2f, Defb19, Apoa4, Pdyn, Obp1a, Or4b12, Krt20, Mogat2, Or1e1, 1700092C02Rik, Slc16a4, Fabp1, Clec4e, Bhmt2, Abca13, Acot3, Orm1, Pck1, Tdrd5, Myh3,
Cyp2e1, F13b, Rims4, Or10v1, Dmgdh, Pde6c, Upb1, Mael, Chrm5, Ankrd1, Akr1c6, Slc13a2, Umodl1, Cxcl1, Gje1, Gpr157, Defb1, Apobec4, Slc6a12, Sult2a2, Padi6, Bhmt, Prg2, Figla, Siglech,
Cst12, Cyp4a10, Cabp7, Slco1b2, Pdss2, Mcpt4, Mep1b, Inmt, Ccl7, Or14j8, Slc5a12, Hsd3b6, Zfp365, Mpp4, Havcr1, Agxt, Aqp6, Vnn1, Ccl2, Oasl1, Ifit1, Cyp2a12, S100g, Tex11, Kcnip1,
Apod, Dpys, 4930539C22Rik, Gdf6, Cyp2j5, Krtap12-1, Igfals, Cyp2f2, Vsnl1, Gatm, Myo3b, Lrrc19, Slurp1, Cndp1, Bkgd, Nxf7, Prodh2, Esrrb, Slc5a10, Tff2, Or9k2b, Hsfy2, Prss2, Krt42, 4930447K03Rik,
Slc18a1, Apob, 4930524B15Rik, Myot, Slc17a3, Slc34a3, Rhpn1, Eps8l3, Akap4, Xrcc2, Or52e5, Angptl7, Slc67a1, 1700029N11Rik, Or8b43, Defb14, 3300002I08Rik, Gal3st2, Slc34a1, Crabp1, 2210409D07Rik, Slitrk5, Kif13b, Slfnl1, Dgkk,
Ehhadh, Ddo, Slc22a2, D630029K05Rik, 4930565D16Rik, Mogat1, Isg15, Nrg1, Cyp3a44, Acsm1, Cryge, Or10g1, Or2y6, Trpv5, Pcca, Reg3g, Hand2, Slc7a13, Rab3b, Fkbp6, Gpd1, Abcb11, Syce1, Krt12, Mcf2,
Gsta2, Cd8a, Hes7, Clcnkb, Krt85, Srsf19, Shox2, Prss35, Grm8, Tnni2, Phkg1, Pelp1, Ckmt2, Anpep, Trim15, Slc10a6, Lhx8, Or6c88, Kl, Hao1, Crisp3, Or8k33, Il25, Tnfsf12, Gys2

Perturbed factor: Lmx1b (DataSet_11_072)
